Bestatin (hydrochloride)_MIA PaCa-2
Homo sapiens, Harmonizome dataset Tahoe Therapeutics Tahoe 100M Perturbation Atlas

Bestatin (hydrochloride) perturbation in MIA PaCa-2 cell line (Tahoe Therapeutics)

Set type: drug perturbation
Association: gene-drug perturbation associations by differential expression of gene following drug perturbation
Measurement: gene expression by RNA-seq

Increased expression (100):
GAPDH, TXNRD1, HSP90AB1, SCD, ERRFI1, EEF2, PHLDA1, TM4SF1, CANX, HSP90B1, EREG, LOC112694756, RAI1, PABPC1, MCL1, SLC4A7, GPRC5A, HSPA5, UAP1, AHNAK, LDHA, UPP1, NPM1, ITGB1, EMP1,
HSPA9, ADAM17, KMT2E, UBC, ASAP1, RTN4, TMEM41B, EGR1, TRIP12, EZR, FTH1, HOOK2, CXCL8, ERO1A, ARRDC3, EIF1, MACF1, RPS18, ZEB1, SOD2, MAP1LC3B, CAPN2, SHC1, SFTPA2, P4HB,
IL6ST, PDIA6, JUN, ACTR2, IGF2BP2, ZFP36L1, YWHAG, ANGPTL4, ERCC1, BNIP3L, NUP58, CDCP1, PYGB, ARHGAP29, SLC38A2, EEF1G, MYH9, IPO7, PLK2, IGF2BP3, ARHGAP5, TPM3, SLC20A1, IQGAP1, HDLBP,
ANXA1, ETS1, ASAP2, TNFRSF10D, KPNA4, RPL3, PPP1R15A, KLHL15, SFPQ, TNPO1, YBX1, GARS1, RAPH1, RCAN1, YES1, PTP4A2, HMGCR, HIVEP2, NAMPT, SEC24A, APP, GAN, DHX40, CLIC4, ZBTB41

Decreased expression (100):
- TP63 (tumor protein p63)
- IMMP2L (inner mitochondrial membrane peptidase subunit 2)
- DST (dystonin)
- PTMA (prothymosin alpha)
- CD44 (CD44 molecule (IN blood group))
- TMSB10 (thymosin beta 10)
- MT2A (metallothionein 2A)
- RAD51B (RAD51 paralog B)
- CADM2 (cell adhesion molecule 2)
- SEMA3A (semaphorin 3A)
- RASSF8 (Ras association domain family member 8)
- HLA-B (major histocompatibility complex, class I, B)
- RNF213 (ring finger protein 213)
- PSD3 (pleckstrin and Sec7 domain containing 3)
- IL1RAPL1 (interleukin 1 receptor accessory protein like 1)
- DPYD (dihydropyrimidine dehydrogenase)
- ZDHHC14 (zDHHC palmitoyltransferase 14)
- TNS3 (tensin 3)
- NFAT5 (nuclear factor of activated T cells 5)
- SP100 (SP100 nuclear body protein)
- ZC3HAV1 (zinc finger CCCH-type containing, antiviral 1)
- EXOC4 (exocyst complex component 4)
- DLG1 (discs large MAGUK scaffold protein 1)
- EHBP1 (EH domain binding protein 1)
- DDX60L (DExD/H-box 60 like)
- RIGI (RNA sensor RIG-I)
- STAT1 (signal transducer and activator of transcription 1)
- RPL35A (ribosomal protein L35a)
- TSC22D1 (TSC22 domain family member 1)
- DPH6 (diphthamine biosynthesis 6)
- EIF2AK2 (eukaryotic translation initiation factor 2 alpha kinase 2)
- GNGT1 (G protein subunit gamma transducin 1)
- WARS1 (tryptophanyl-tRNA synthetase 1)
- PARP14 (poly(ADP-ribose) polymerase family member 14)
- FMNL2 (formin like 2)
- IFIH1 (interferon induced with helicase C domain 1)
- WSB1 (WD repeat and SOCS box containing 1)
- SMYD3 (SET and MYND domain containing 3)
- RPS19 (ribosomal protein S19)
- GBE1 (1,4-alpha-glucan branching enzyme 1)
- RPL36 (ribosomal protein L36)
- PRELID2 (PRELI domain containing 2)
- DNER (delta/notch like EGF repeat containing)
- PLSCR1 (phospholipid scramblase 1)
- SEMA3C (semaphorin 3C)
- VCL (vinculin)
- LPP (LIM domain containing preferred translocation partner in lipoma)
- PTK2 (protein tyrosine kinase 2)
- TTC28 (tetratricopeptide repeat domain 28)
- RBM25 (RNA binding motif protein 25)
- RPL23 (ribosomal protein L23)
- EFNA5 (ephrin A5)
- CFAP299 (cilia and flagella associated protein 299)
- SRGAP1 (SLIT-ROBO Rho GTPase activating protein 1)
- NUCKS1 (nuclear casein kinase and cyclin dependent kinase substrate 1)
- IFI6 (interferon alpha inducible protein 6)
- ATRX (ATRX chromatin remodeler)
- PMP22 (peripheral myelin protein 22)
- PIAS2 (protein inhibitor of activated STAT 2)
- IFITM1 (interferon induced transmembrane protein 1)
- TPRG1 (tumor protein p63 regulated 1)
- EPHA4 (EPH receptor A4)
- VIM (vimentin)
- TANC2 (tetratricopeptide repeat, ankyrin repeat and coiled-coil containing 2)
- ISG15 (ISG15 ubiquitin like modifier)
- RPLP2 (ribosomal protein lateral stalk subunit P2)
- RUNX1 (RUNX family transcription factor 1)
- ERC1 (ELKS/RAB6-interacting/CAST family member 1)
- ZNF292 (zinc finger protein 292)
- ANKIB1 (ankyrin repeat and IBR domain containing 1)
- ANKRD11 (ankyrin repeat domain 11)
- THOC2 (THO complex subunit 2)
- NF1 (neurofibromin 1)
- OAS3 (2'-5'-oligoadenylate synthetase 3)
- RPL26 (ribosomal protein L26)
- COL5A2 (collagen type V alpha 2 chain)
- CSMD3 (CUB and Sushi multiple domains 3)
- TPT1 (tumor protein, translationally-controlled 1)
- RPL12 (ribosomal protein L12)
- RPL37A (ribosomal protein L37a)
- SPIDR (scaffold protein involved in DNA repair)
- ADGRG6 (adhesion G protein-coupled receptor G6)
- SRPK2 (SRSF protein kinase 2)
- SMURF1 (SMAD specific E3 ubiquitin protein ligase 1)
- RPL35 (ribosomal protein L35)
- BABAM2 (BRISC and BRCA1 A complex member 2)
- RBM39 (RNA binding motif protein 39)
- ANKRD12 (ankyrin repeat domain 12)
- ECE1 (endothelin converting enzyme 1)
- DNAH14 (dynein axonemal heavy chain 14)
- SPATS2L (spermatogenesis associated serine rich 2 like)
- GNAS (GNAS complex locus)
- SMCHD1 (structural maintenance of chromosomes flexible hinge domain containing 1)
- FAF1 (Fas associated factor 1)
- DENND1A (DENN domain containing 1A)
- MBD5 (methyl-CpG binding domain protein 5)
- RPS6 (ribosomal protein S6)
- RPL28 (ribosomal protein L28)
- TFDP2 (transcription factor Dp-2)
- B2M (beta-2-microglobulin)
